FAHD2B
Homo sapiens, CM4AI KOLF21J CRISPRi Gene Perturbation Atlas, Harmonizome

Up-regulated genes (234):
ANKRD23, F13B, DIRAS2, ADAD2, VSTM5, HNF1A, BHLHE23, HHEX, RSPH4A, LRRN4CL, DLC1, C2CD4D, ITGAL, RNF183, PAX7, ERICH4, ZMYND10, GPR55, NOTUM, WNT7A, ZNF595, OR10A2, SOWAHB, NEUROG3, PRR15L,
AREL1, ULBP1, KIF5B, GRIA2, ERVW-1, SEPTIN12, TMEM255A, RFX7, TBX4, LRRD1, HSD3B2, TTLL12, HERC3, GRIN3A, PRAP1, PSKH2, GSTZ1, CYP4F3, CLTCL1, CACNG7, PALB2, CHRM1, CCDC93, POPDC1, CAGE1,
FBRSL1, DIRAS3, KCNE1, FAM25A, SLC5A7, ACTL10, NTSR2, PLA2G12B, LOC122319696, ARX, CDH5, H2BK1, MAGEA4, NSL1, TRUB2, SEMA3G, ZNF776, LPIN1, PSORS1C1, CRYBB2, TACR2, MYH4, RFPL3, ELAVL2, PKHD1L1,
SGCB, TOP2A, CLXN, CRLF3, FABP2, SPINK6, ASGR2, PARP9, GJA5, SCML4, TMCO5A, SYTL5, GALR2, POTEC, OR6C4, LONRF2, SPACA5, HPX, B3GNT6, STRC, CNR2, CDC23, GJB1, CATSPER3, PDZD9,
OTOP2, ARPP19, HERC1, ZNF132, ALPG, MS4A5, DMBX1, SLC10A5, COX14, SLC44A1, TCL1A, ZBP1, LIAT1, LGI1, G0S2, SLC6A17, PCDHGB5, CFAP161, MIPOL1, BATF, PF4V1, LAT, HEPACAM, VWA5B1, CCDC70,
PADI6, NR0B1, GATA6, BRDT, C2orf66, SERPINB5, FGF16, PNLDC1, PODN, SLC34A1, CELA2A, RHPN2, KRTAP1-4, TWIST1, ACKR3, MUCL1, PTPN22, TSSK1B, ANKRD11, C20orf204, AMMECR1, CSF1R, OR2L2, OR52P1, TLR8,
ASF1B, TLX3, SPACA7, TLE6, TCN1, KRR1, TRPV6, FCHO1, TLR1, THEMIS2, UBE2R2, CATSPERH, PTPN18, KCND3, C10orf105, COXFA4L2, WT1, DPF3, AKR7L, PCDHGA4, POTEI, FBXL8, UPK3A, PIWIL3, PGA3,
BSND, OVOL3, DGCR8, TNFRSF13B, TAS1R1, PRB1, CHST5, CFHR4, LYPD8, SLX1B, ESPNL, CRIPTO3, AMH, CYP26A1, TUBA3E, CEP295NL, LOC107986837, ABCA9, OSBPL6, GPR52, HLA-F, GJB3, CST5, ABCC10, BRAP,
CCDC106, SLC8A2, OR2AG2, OPALIN, OR6J1, CHRDL2, FCMR, DLX3, YBEY, SLC7A9, SLCO1B3, CX3CL1, RACGAP1, FBXL22, SULT1E1, ASB4, UBA7, TREML2, EIF2S3B, SYNE3, ANKRD30A, TNFSF4, PBOV1, LYLDT1, DCAF4L1,
DDIT3, NAP1L4, SETSIP, CLPX, DROSHA, PLA2G10, ODAPH, KCNA2, IL10RB
